Organism: Homo sapiens
Source: Enrichr library L1000 Kinase and GPCR Perturbations
Set type: genes differentially expressed after knockdown, knockout, mutation or overexpression of the named gene
Resource: https://clue.io/

Up-regulated or higher (300):
ABI2, ADAM29, ADAM30, ADAMTS12, ADGRB3, ADPRH, ADRB1, AGGF1, AICDA, ALOX15B, ALPP, ANGEL1, ANGPTL8, ANXA2P1, AOC2, APBB3, APOL5, APOOL, APP, ARGLU1, ARHGEF4, ARNT, ARSB, ARSL, ART1,
ASPSCR1, ATXN2, ATXN3L, BAIAP2L2, BMP5, BPY2, BTBD18, BTRC, C22orf46P, CACNG2, CALD1, CBX2, CCDC144A, CCDC86, CCL13, CCPG1, CERT1, CHAT, CIDEA, CLDN11, CNOT4, CPN2, CRKL, CRYGA, CTIF,
CTNNA1, CYP11B2, CYP2A6, DARS1, DHRS7, DIAPH2-AS1, DIAPH3, DMWD, DNAAF8, DNAH2, DNAJC15, DOCK3, DOCK6, DOT1L, DRP2, DSCR4, DYNC1I2, EIF3E, EIF4E2, ENTREP2, EPCAM, ERCC1, EXTL3, F2RL2, FAM135A,
FAM193B, FBLN2, FBXL14, FGF22, FIG4, FN3K, FOXH1, FOXL1, FOXO1, FOXO4, FUBP3, FUT9, GABARAPL2, GABRB2, GABRR2, GAD2, GCM2, GFM1, GFPT1, GID4, GLRA2, GMIP, GNAI1, GNL3LP1, GP5,
GPN2, GPR37L1, GPR85, GRIK3, GRIN2A, GUCY1A2, H2AP, HDGFL3, HECA, HIF3A, HLCS, HR44, HTR1A, HTR4, IBA57, IFIH1, IFNA16, IFNA2, IFNA21, IFNA5, INTS9, IRX4, ITGA8, KCNA4, KCNK13,
KCNMB3, KCNQ3, KCNV2, KDELR3, KIF16B, KIR2DL4, KIR2DS4, KIR3DS1, KLHL27, KNL1, KRT12, KRT33B, KRTAP2-4, KRTAP5-9, KRTAP9-9, LAS1L, LINC00574, LINC00837, LOC100131298, LOC100131532, LOC100272228, LOC100505870, LOC389906, LOC51145, LOC647070,
LRCH1, LRP5L, MAGIX, MAP3K20, MAPK4, MAPK7, MBD2, MC2R, MCF2, MCF2L2, MEAK7, MEF2D, MIP, MIPEP, MLNR, MMP11, MRPL41, MRTFA, MSN, MTHFSD, MTMR7, MTRF1L, MYT1L, MZB1, N4BP2L1,
NAG18, NCDN, NGRN, NOCT, NPHP1, NSUN7, NTNG1, NUFIP1, OPRM1, OR12D3, OR1G1, OR2B2, OR2H1, OR2J2, OR2J3, OR3A1, OR7C1, PABPC4, PACC1, PAIP2B, PALLD, PAPOLB, PCDH11X, PCDH11Y, PCDHA5,
PCDHGB6, PDE1C, PDE7B, PHF7, PLA2G10, PMS2P3, PNLIP, POM121L2, POPDC2, POU4F3, PPBPP2, PPFIA2, PPP2R5E, PPP4R2, PPP4R4, PRKAR1A, PRKN, PRO2964, PRPS1L1, PRRC1, PSMD1, RAP1GDS1, RARS2, RBMY2FP, RFPL1,
RFX3, RGS6, RNF17, RNF32, RNPEPL1, RPA4, RPL23AP7, RPL39L, RPS27L, SCIN, SCMH1, SCN2B, SERPINI1, SLC19A4P, SLC38A10, SLC4A10, SLC4A5, SLC5A5, SLC9A5, SNRNP70, SNX1, SP4, SPAM1, SPG21, SPICE1,
SPIDR, SPRYD7, SSBP1, SSX3, ST8SIA2, STAC, STXBP5L, SYT12, TACR1, TAPT1, TAS2R16, TAS2R3, TASL, TBX1, TCL1A, TCL1B, TEX13B, TEX41, THPO, TMEM144, TMEM209, TMEM74B, TMEM8B, TNR, TRIM5,
TRPC5, TTLL5, TTYH1, TXNDC15, TXNIP, ULK4, UNC5C, USP29, VEZT, VPS53, WBP4, WSCD2, XCR1, ZC4H2, ZER1, ZFP69B, ZNF391, ZNF446, ZNF518A, ZNF674, ZNF768, ZNF79, ZSWIM1, ZW10, ZXDB

Down-regulated or lower (300):
TRAFD1 DYRK2 UMPS ARPC5L C14ORF56 MCM6 RAD9A MIR622 CSK FKTN UCHL5 PPP2R5A ZNF671 COL19A1 CARM1 NUP210 GFI1B PMPCB TIMM10B OAS1 CRYBA1 SFI1 PRSS22 APC2 TRIP4
LSM7 CACNA1S CYP21A2 ERCC3 LLGL1 P2RY6 MYL10 MLYCD KCND1 RHO GRAMD1C FASTKD4 LIPG SIRT5 C22orf31 CDC6 RNFT2 KRT85 FNBP4 HADHA COPS5 ACSL6 SLC2A8 NUCB2 HDGF
INPPL1 ACTN2 ASTE1 WDR4 TXNDC9 TFPI PHLDB1 PTDSS1 MNAT1 UBXN4 NBL1 ABHD8 ITGAE ANKRD26 RND3 NUP85 FBP2 INPP5J FRMD8 HROB EDA2R PRR14 TWF2 STAG1 PELP1
ALOX12 CT62 DOLPP1 IHH SLC22A6 EPB41 OTULINL GRTP1 SPTB SMC2 GLE1 PAX7 ASAH1 EEF1E1 TRDMT1 FLT3LG HIF1A USPL1 ANK1 APOBEC3F SLC25A44 COL13A1 DALRD3 LIMK1 CLEC2D
CDK2 CSF2RA MVK CYCS BRINP2 FAM168A CDKN2D RALB TP53TG5 HCP5 SBF1 MYL11 SRR SCAMP4 HTR1D TRIP12 ARAP1 HCG26 HNF1A SH3BP1 SKP2 SMG5 SYNJ2 DOK1 SIPA1
SLC35D2 DR1 TONSL SNTB2 FANCA ESRRG ZBTB7B LILRB5 SLC24A1 DNAJC22 DNM1L BABAM2 CDH20 ACTR1B CBLN1 RRH ATP13A2 MPI FAM66D ZDHHC18 ZZZ3 PSMB8 RITA1 HGC6.3 ADCK2
NPDC1 H2AC13 C9orf78 TPSD1 S100A5 CRIPT MAPKAPK5-AS1 TOM1 RPA2 IKZF4 ALG12 POLR3F KRT83 ABCC8 INTS5 CACNG1 PCDHGA11 CCNA1 LPIN2 ASMT ZNF197 ZBTB14 C11orf58 HEG1 NR2C1
TMEM242 SFMBT1 FEV NUBPL KRI1 SCT DNM1 SZRD1 FOXN2 MSX2 URB2 EPN1 MLF2 TUBA8 EHD1 UNC119 B4GALT1 RBM15 MARK2 MYH15 SBNO2 CYP4A11 CD160 CYB561 CDK13
GTF2A2 RDX TCHH IVD ARHGEF10L SH3GL1 IFT52 ANKLE2 PSPN TBPL1 PDIA4 LINC00339 HOXA6 MAP4K2 ALDH5A1 EPB41L1 ACTL6B FOXRED2 MAPK8IP1 ATXN7L1 ARMC6 SERHL2 NUP133 AOX1 C8A
CCNT1 ACAD10 BLVRA LIN7A ADAMTSL4 USP19 PROC KIF22 CMA1 H2AC14 ROM1 WRAP53 TMEM100 GEMIN2 FZR1 ABCC6 THOP1 LSM3 NSD1 E2F6 CTSB NUDT6 ZC3HAV1 IP6K1 PYCR3
PEX1 BORCS6 PALB2 GUCA1B ANKRD49 RWDD2B WNT11 NEMP1 B3GNT1 CNBP SERBP1 LRP10 SEC31B GNG12 LOC80054 E2F1 CFAP410 ZDHHC14 VPS54 RNASEL PCIF1 HSPA14 PLA2G3 DNAJA1 H4C6
BCAM NR3C1 CTPS2 ZNF816 FBRS BAD MYO19 MCM10 DDX23 ILKAP GGCX PCYOX1 RPS6KA1 POLE UCP3 RAD54L2 SLC9D1 CWF19L1 ABCG4 STUB1 PIGQ TBX6 SNCG CDX2 GRK2

Set: ANO1 knockdown 96h A375
